Organism: Mus musculus (genes given as human orthologs)
Source: ChEA3 benchmark signatures
Content: genes that go down after a single transcription factor is knocked out, knocked down or overexpressed (GEO study)

Genes (151):
SMOC1, MTRR, PTEN, RXRG, RASGRP2, GPR19, ZCCHC3, GALK1, NEFL, PLA2G1B, KRTAP5-2, CAMKV, BAIAP2L1, MIR19A, VRTN, USP51, ZIC5, PIM2, HSD17B14, CFAP52, FOXI3, SALL2, PLK5, DLL1, VAMP7,
SMARCA1, PTCH1, MIR433, LRP2, PLCE1, MGME1, ENPP2, BNIP3, MIR539, MIR380, SLC16A3, LIX1, TUBB4A, GNG3, MREG, KCNJ3, TCF7L1, SPTA1, HIRIP3, AWAT2, FRMD5, WNK3, KLHL4, FABP3, MIR363,
ADAMTS6, HSF2BP, CYYR1, MIR15B, GABRA3, PRPH, DNMT3B, UPP1, SFXN1, EFR3B, AADAT, MCF2, MND1, CALCR, EFHD1, SLC46A3, SFMBT2, EPHA7, PMEL, EFNA2, CDC14A, ZDBF2, IRS4, FGF5, LARGE2,
PCYT1B, MOG, GSTT2, PRICKLE1, RAB19, OTX2, FABP7, NDRG2, NUP62CL, PCGF6, PIPOX, ARK2C, FSD1L, MMP25, MCTS1, ZGLP1, OPRK1, SLC1A3, PNLDC1, SNORD61, MIR127, AP1S3, GPR75, CENPW, MSI1,
ICOSLG, MIR300, NNAT, PTPA, ERAS, PFKL, PCBD1, TRIM2, SMARCAD1, TRBV1, AQP3, ANKRD6, SPON1, MIR668, SLC10A1, RHPN2, DNMT3L, PCSK1N, ALDOC, ETV1, JAM2, NOVA1, CRISP1, FAM81A, CCDC85A,
ETV2, INA, MYB, SNORD1B, RPS6KA6, RRAGD, ADAM23, TTC23, FBXO30, SLC6A15, ACSL4, PAX6, PHLDA2, SOX12, LPAR4, GAB1, JAKMIP2, SLC27A2, ZIC2, RPRD1A, KCNJ14, CHD9, AOAH, DPPA4, CER1,
FAM199X

Experiment: PCGF6 KD MOUSE GSE56126 CREEDSID GENE 1340 DOWN
